# CPC019 A375 6H-trichostatin a-10.0

Organism: Homo sapiens
Source: Enrichr library LINCS L1000 Chem Pert
Set type: genes differentially expressed after treatment with a drug or compound
Resource: https://clue.io/

Up-regulated or higher (231):
EPS8L1 PLS1 ESRRA CACNB2 CCDC144A ACTN2 IFI44L PDE4A ALDH7A1 TGOLN2 FBXO24 NABP2 PMPCA FZD1 HFE DNASE1L3 BNIP3 ALAS1 ZSCAN32 CNOT8 TRIM2 CLEC16A IDS CREG1 BTF3P11
ATAD2 MXI1 CUEDC1 KIR3DL1 ACSL1 CTBP1 SNX6 FBXO9 AURKA FBXO42 GRK6 TEDC2 FGF7 NSG2 ABR GHR ACADL EDNRA FAM182B CA12 COPS7B GTF2F1 ITGB3 PLPBP DGCR8
HEG1 FLAD1 FYN AQP4 CDKN2A ZNF512B ACKR4 NPY DCTD CD2BP2 ARHGAP28 C1QB DDX52 PPP2R2D CFH BATF NRP2 TAF9B NUDT21 LDAH USP22 C11orf71 DMAC2 AFF1 PLXNA1
CCKBR CD36 DR1 HSPH1 DAP LOC220594 STAT3 MCOLN1 EDA VCAM1 ZNF586 H2AX PGM1 AKR1C3 ITSN1 DST DNMT3L DMTN GNAI3 HTR5A ITPR2 ORC1 CCND1 CACNA1D RARB
LHFPL6 F11 CHIT1 MAP3K4 APEH CCNA1 NR2F6 ENOSF1 RELB GNAI2 MIF ZNF862 JAG2 CORO1A ALDH9A1 EIF3A CNOT3 PPP2R5D GTF2H3 APOC1 CALCRL AKR1C2 LAMA3 NPAS1 CASQ2
PCDH1 LHX1 GNB5 PTK2B DNTTIP2 ANGEL2 EFNB3 NPAS2 ITGA10 STUM ABRAXAS2 COL18A1 POGLUT2 JHY CNKSR1 CD8B C1QA ATXN2L CRISP1 PLXND1 MAPK9 AOC3 APBB2 ANXA11 MELK
PAGR1 DNAH3 AGFG2 CTNNA1 ITCH FAS LILRA6 GK BAP1 ERG COPS8 CAPN9 PROM1 NUDCD3 NEU2 NAXD C10orf95 ANK2 RETREG2 DBR1 CMPK1 AAK1 IMP4 CCDC59 IGHM
ST3GAL6 PNLIPRP2 ARFGEF1 ITPK1 MPIG6B APOE HAB1 TGFB2 KIF18B EIF4B TGFBR2 DCTN5 CCNA2 NR0B1 FBXL12 NRXN2 FUT1 AGRN TAF7L HMOX2 ANKRA2 KAZN DHRS12 CAMK2B MTERF3
APAF1 CPNE3 CYP27A1 ARHGAP11A CACNA1F FGF8 GULP1 DSG2 GALC ELK1 CREBL2 KCNK10 C6orf62 ERBB3 NR0B2 LAP3 PRCP CDC20 HES1 EMG1 SDHAF3 NPTN IRS1 CINP ZNF593
COPZ2 C9ORF38 APLNR CRH PYY CHRDL1

Down-regulated or lower (155):
AASDHPPT FGFR3 EPO CCDC88A EPHA3 KCNK5 ACYP2 ADM KCNA6 COG2 MAPKAPK2 HAVCR1 DBP CYP3A4 GRAMD1B DCAF8 ARID5B AP1M2 AHR GPR137 EDA MST1R EPHA4 DMAC2L DCLK2
BMP7 FAM13A PCM1 ADSL EIF3M MPP3 CBS PUM2 HLA-DMA IL4R ALDH1L1 ACTR2 CISD1 BHLHE40 FGA STAT5B CDK5RAP3 BICD2 GDI2 HFE ASGR1 CMKLR1 EXOSC4 DNAJC6 CCHCR1
ACVR1 CALY ANXA2P3 EHBP1 CASP3 HRC IFNA2 TNPO2 CLEC7A GRIN1 WDR83OS HCN2 BBS4 CDV3 SH3BP5 CRHR2 DNAH17 IFNA14 ACAA2 HUS1 FBXO11 CDHR1 B3GALT1 PTPN1 CASK
EIF4G1 AGER AP3D1 CAD DMP1 HBB FDFT1 TMCO1 ARL3 CROCC DNAI2 ARHGAP28 CCDC170 LPGAT1 KNG1 DEFB1 TFEB CLN3 EIF4A1 BTG3 DIP2C ACSBG1 GABRR2 UBE3C DTNA
ARHGAP25 DNAJC4 ABHD2 AKT3 EIF5A AKAP13 RECK TP53BP1 TCF3 BBIP1 FHL2 GNAT3 NRAS FOXG1 CASP6 BPHL JMJD6 DYRK1B VPS72 SMIM2 DTX3 CAMSAP2 PRR15L TUBB6 CSPG5
DDX43 AHSP FBN1 DPP6 FAM149B1 ADD3 CD6 AMACR RLBP1 HAUS5 HINFP ZNF395 KBTBD2 CAPZA2 ALX3 KCNK15 RFX5 COPZ1 CYP2A7P1 ERAP1 BAHCC1 LINC01565 JPT2 CD207 NUS1P3
CROCCP2 AUP1 METRN SESN1 DDX3X
